Organism: Homo sapiens
Source: BioGRID ORCS
Library: RAS Interactome (Adhikari, 2018) (CRISPRn, knockout, Cas9)
Format: Pool, positive and negative selection
Genes scored: 476
Analysis: EdgeR
Hit criterion: Score.1 (Log2) < -0.5 AND Score.2 (p-Value) < 0.05 AND Score.3 (FDR) < 0.01 OR Score.1 (Log2) > 0.5 AND Score.2 (p-Value) < 0.05 AND Score.3 (FDR) < 0.01
Study: Adhikari H (2018), PMID 30194290

Hits (156):
- PIP5K1A: Log2 -2.31
- FBXO5: Log2 -2.22
- EFR3A: Log2 -2.15
- VMA12: Log2 -1.8
- RAB10: Log2 -1.63
- SLC6A15: Log2 -1.62
- SPECC1: Log2 -1.62
- TMED8: Log2 -1.6
- UACA: Log2 -1.55
- EGFR: Log2 -1.54
- RAP2C: Log2 -1.47
- TMEM214: Log2 -1.45
- PLEKHA5: Log2 -1.33
- VPS33A: Log2 -1.32
- CNNM3: Log2 -1.29
- TOR1AIP2: Log2 -1.28
- PREB: Log2 -1.25
- PRXL2A: Log2 -1.25
- CDK4: Log2 -1.24
- TGM1: Log2 -1.23
- SNAP47: Log2 -1.19
- EIF2S3: Log2 -1.18
- WDR6: Log2 -1.17
- SLC7A1: Log2 -1.13
- RAP1GDS1: Log2 -1.12
- BSG: Log2 -1.12
- TUB: Log2 -1.07
- RSPRY1: Log2 -1.07
- PHLDB2: Log2 -1.06
- PKP4: Log2 -1.01
- AKAP12 (A-kinase anchoring protein 12): Log2 -0.984
- STXBP3 (syntaxin binding protein 3): Log2 -0.981
- SELENOS: Log2 -0.958
- VAMP2: Log2 -0.922
- TMEM230 (transmembrane protein 230): Log2 -0.918
- DCUN1D3: Log2 -0.889
- MCAM: Log2 -0.887
- PositiveControl: Log2 -0.885
- PPIH: Log2 -0.87
- KIRREL1: Log2 -0.867
- VEZT: Log2 -0.862
- KIAA0319L: Log2 -0.847
- HYCC1: Log2 -0.84
- LSR: Log2 -0.838
- FAM91A1: Log2 -0.828
- AKAP5: Log2 -0.813
- SLC20A1: Log2 -0.797
- GNAS: Log2 -0.78
- RAB2B: Log2 -0.771
- VRK2: Log2 -0.759
- SLC35E1: Log2 -0.756
- IL6ST: Log2 -0.745
- GEN1: Log2 -0.743
- ATG2B: Log2 -0.732
- CTNNAL1: Log2 -0.725
- ECE1: Log2 -0.718
- NUP155: Log2 -0.718
- DNAJC1 (DnaJ heat shock protein family (Hsp40) member C1): Log2 -0.71
- PLSCR3 (phospholipid scramblase 3): Log2 -0.705
- VANGL1: Log2 -0.697
- CEMIP2: Log2 -0.691
- TACC1: Log2 -0.689
- TFAM: Log2 -0.683
- HSPA8 (heat shock protein family A (Hsp70) member 8): Log2 -0.68
- MBOAT7: Log2 -0.677
- EMC8 (ER membrane protein complex subunit 8): Log2 -0.665
- NHERF2: Log2 -0.66
- ESYT2: Log2 -0.655
- SEMA4C: Log2 -0.648
- CTNND1: Log2 -0.646
- SLC30A6: Log2 -0.644
- EMC7: Log2 -0.638
- SLC39A6 (solute carrier family 39 member 6): Log2 -0.635
- BAIAP2: Log2 -0.628
- MBTPS1: Log2 -0.615
- HSD17B4: Log2 -0.602
- MDH2: Log2 -0.598
- SYAP1: Log2 -0.595
- EMD: Log2 -0.591
- SLC4A2: Log2 -0.59
- PGRMC2 (progesterone receptor membrane component 2): Log2 -0.586
- CLCN7: Log2 -0.577
- PKP2: Log2 -0.569
- YKT6: Log2 -0.565
- SLC23A2: Log2 -0.563
- PLD3: Log2 -0.558
- NECTIN3: Log2 -0.548
- ZDHHC13: Log2 -0.546
- VTI1B: Log2 -0.535
- ZDHHC18: Log2 -0.53
- FTSJ1: Log2 -0.527
- PDXDC1: Log2 -0.526
- FGFRL1: Log2 -0.522
- SLC39A14: Log2 -0.52
- FUNDC2: Log2 -0.519
- SSR1: Log2 -0.512
- ZFPL1: Log2 -0.51
- DHRS7: Log2 -0.507
- SEC23IP: Log2 -0.506
- RALA (RAS like proto-oncogene A): Log2 -0.501
- LRRC59: Log2 0.51
- USP33: Log2 0.515
- CCDC47: Log2 0.538
- CDC42EP1: Log2 0.547
- PPIA (peptidylprolyl isomerase A): Log2 0.548
- YES1 (YES proto-oncogene 1, Src family tyrosine kinase): Log2 0.561
- LZTR1: Log2 0.569
- VANGL2: Log2 0.57
- WDR20: Log2 0.573
- NDUFAF2: Log2 0.574
- AAAS: Log2 0.576
- C2CD2L: Log2 0.59
- CSNK1G3: Log2 0.604
- FAM234A: Log2 0.606
- CISD1: Log2 0.609
- SCARB1: Log2 0.618
- CPNE8: Log2 0.622
- MTR (5-methyltetrahydrofolate-homocysteine methyltransferase): Log2 0.631
- SIRPA: Log2 0.652
- PIP4P1: Log2 0.67
- FLOT1: Log2 0.679
- HMOX1: Log2 0.695
- ABHD12 (abhydrolase domain containing 12, lysophospholipase): Log2 0.706
- STIM1 (stromal interaction molecule 1): Log2 0.732
- MARCKSL1: Log2 0.74
- SLC30A5: Log2 0.747
- AUP1 (AUP1 lipid droplet regulating VLDL assembly factor): Log2 0.756
- NOTCH1 (notch receptor 1): Log2 0.758
- SLC7A11: Log2 0.783
- STEAP1: Log2 0.823
- ARL6IP5: Log2 0.828
- ARC: Log2 0.853
- PLCB1 (phospholipase C beta 1): Log2 0.875
- ANKRD13C: Log2 0.89
- CHMP7: Log2 0.905
- TMEM109: Log2 0.909
- CCN5: Log2 0.948
- RAB14: Log2 0.993
- PTPN1: Log2 1.03
- BCL2L13 (BCL2 like 13): Log2 1.06
- CANX: Log2 1.06
- ABCE1: Log2 1.06
- GOLGB1 (golgin B1): Log2 1.11
- ACSL4: Log2 1.14
- ARHGAP1: Log2 1.15
- CADM1: Log2 1.18
- EPB41L5: Log2 1.21
- LAMTOR1: Log2 1.22
- DNM1L: Log2 1.31
- PAG1: Log2 1.34
- IGF2R: Log2 1.34
- MTM1 (myotubularin 1): Log2 1.37
- EFCAB5: Log2 1.43
- SNAP23: Log2 1.48
- MMGT1: Log2 1.5
- TFRC: Log2 1.99

Screen: Cell-essential genes (KRASG12V isoform) in HEK-HT, KRASG12V isoform
A focused RAS Interactome library targeting 476 genes was generated. Any gene with a log2 fold change < -0.5 and a p-value < 0.05 with an FDR < 0.01 was considered to be a negatively enriched or depleted gene hit, whereas any gene with a log2 fold change > 0.5 and a p-value < 0.05 with an FDR < 0.01 was considered to be a positively enriched gene hit. The HEK-HT cells are expressing an oncogenic version of one RAS isoform. This HRAS screen involved HEK-HT cells with the KRASG12V isoform.
Cells: HEK-HT (Embryonic Kidney Cell Line)
Setup: Timecourse, 21 Days, KRASG12V isoform
Phenotype: cell proliferation
